Organism: Homo sapiens
Source: Enrichr library RNAseq Automatic GEO Signatures Human
Set type: genes differentially expressed between conditions of a GEO RNA-seq study

Up-regulated or higher (250):
ANXA2, EZR, TGFA, IL13RA2, CHI3L1, UBE2E2, PTHLH, NTM, CCL2, F2R, MECOM, ACTC1, SLC7A11, JAM2, C1S, COL1A1, SPP1, ITGA4, ELL2, MAP1B, COL4A6, GARS1, STK32A, GAP43, VAMP5,
HIGD1A, ALCAM, TPM1, CNTN1, ALDH1L2, ARL8B, ACTA2, GFRA1, CLU, SLC3A2, GBP2, H2BC5, CHAC1, NEFM, KIAA0930, H1-2, BCHE, ROBO1, NCEH1, CALD1, TBC1D23, KRT17, P4HA2, TNFRSF12A, PPIC,
EDNRB, H3C10, AHNAK2, LIMCH1, GLT8D2, SFRP4, SERINC2, CAV1, H2BC4, PRAME, PCK2, TPST2, TMT1B, CAST, PLD3, CCND2, LBH, MFAP2, CDH11, HHIP, SGK1, RHOJ, LGALS3, KRT14, PDLIM1,
KRT16, DKK1, MAMDC2, TGFBI, H2AC6, GPNMB, LNX1, VCAM1, LRRC17, PLOD1, GLIPR1, EGR2, PLK2, CMYA5, TSPAN2, FBLN5, SERPINF1, COMP, HS6ST2, LCTL, PRSS23, TNIK, SQSTM1, CXCL1, PARL,
SSX2IP, F2RL1, COL10A1, EHD2, CNN2, H2BC21, COL12A1, CHN1, PDGFRA, POU5F1, FBLIM1, TTK, ASPN, CPA6, COXFA4L2, PCOLCE, CLDN1, SLC20A1, CD274, NUPR1, POSTN, ITGA5, TUBB1, IGF2BP2, FSTL1,
GFAP, MFAP3L, FIBIN, IDS, SERPINB8, SCN7A, ACTG2, PLAU, MYL9, SERPINE1, ANGPT1, LAMC2, PLCH1, S100A16, COL4A5, CLEC18B, GPR39, RASSF4, LMCD1, LOXL2, QPRT, TRIB3, DDIT3, SAMD9L, H2AC19,
FN1, CXCL10, FLG, CNIH3, ANXA5, FILIP1L, PROCR, THBS1, FNDC3B, CPZ, CH25H, SULF1, MFAP4, THY1, ADGRL4, NEFL, BBX, CCDC80, STEAP3, TUBA4A, OPTN, PDGFRB, SLC16A9, MAP1LC3C, A2M,
PLPPR4, TAGLN, CCND1, PSAT1, ANXA3, PRR16, TMEM43, SHC1, NIBAN1, ATR, PTPRM, C6orf15, AKR1C2, ITGB1, ARAP3, WARS1, COL7A1, GALNT5, ARL4C, TFRC, SEC61A1, TSC22D1, ARF4, RIPOR2, IL32,
AP2M1, GLB1, COL14A1, MMP9, FLRT3, IL20RB, DIRAS3, SLC2A1, BHLHE40, SUSD4, IL7R, SERPINI1, TNFAIP3, CHRNA9, FRMD6, H2BC12, PI15, TOX, HDAC9, COL8A1, CD44, ICAM1, LOC102724560, RAMP3, OLFML3,
UCHL1, GDPD2, NT5E, CXCL6, LOXL4, H4C8, ACSS3, CYSTM1, TPM2, RDH5, DNAJC13, PSAP, PDGFC, ZNF106, COL16A1, PYGL, HSPB8, MFAP5, PHLDB2, CDKN2B, AMOTL2, TMEM100, WDR1, ANXA1, CTSB

Down-regulated or lower (250):
AC013461.1 ADAMTS5 ADGRD1 ADGRF1 AGPAT4 AIF1L AKT3 ALDH1A1 ALDH1A2 ANGPTL2 ANKK1 ANKRD20A8P ANKRD44 ANO1 AOPEP AP002962.1 APLNR ARAP2 ARHGEF26 ARHGEF9 ARPIN ARRDC3 BCL11B BCL7A BMF
BMP5 BMPER C3orf62 C4BPB C6orf141 C9orf72 CACNG4 CAPN6 CBX2 CCDC122 CCDC144A CCDC169 CCDC8 CCDC88A CD177 CD83 CDC42EP3 CDCA7 CDH8 CFAP54 CHD3 CHRDL1 CLMN CNKSR2 CNTNAP2
COL11A2 COL1A2 COL21A1 COL9A3 CPM CPVL CRABP1 CREB5 CRYL1 CSPG4 CSPG4P12 CSRP2 CTH CXCR4 DAPK1 DCX DLX1 DLX5 DMD DNM1P47 DOCK10 DPPA4 DSP EMP2 ENPP2
ERBB3 ERVW-1 ETV1 FAM117B FAM153B FAM47E FAM9C FBXO15 FGD4 FIGN FLRT2 FMO5 FRK FRZB FSIP2 GABRA2 GAD1 GATM GDPD5 GGT5 GLRA3 GNG2 GOLGA6L2 GOLGA6L22 GPC3
GPR50 GRHL1 GRIK3 GRIN3A GRIP1 GRIP2 H3-3A HECA HELB HID1 HIF3A HIP1 HMGB3 HTATSF1 ICA1L IGSF6 ISYNA1 KANK4 KAT6B KCNAB3 KCNB1 KCNE4 KCNG1 KIAA1755 KIR3DX1
KIRREL3 KLF8 KREMEN1 KRT17P5 LGI1 LITAF LRRC1 LSP1 LTBP1 MAGI2 MARCHF3 MATN4 MEX3A MGMT MLXIP MOB3B MYLK3 NBPF20 NCAM1 NFIX NLGN3 NNAT NOPCHAP1 NOS1 NOS3
NPY NTS NYNRIN OBSCN ODAM OLIG3 OTOA PAG1 PAX3 PBX1 PCSK5 PGGT1BP1 PLCXD3 PLEKHH2 PRDM4 PRELP PRG4 PRKCA PROM1 PRPSAP1 PRXL2A PTN PTPRC PTPRJ QRFPR
QRICH2 RANBP17 RASL11B RASSF9 RFFL RFTN2 RIMBP2 RP11-12A20.6 RP11-1360M22.2 RP11-313I2.5 RP11-894J14.5 RP13-395E19.4 SALL4P7 SAMD5 SEPTIN6 SGSM1 SHTN1 SIM2 SLC26A4 SLC4A8 SLCO4A1 SLIT1 SNTB2 SORCS1 SOSTDC1
SOX6 SPON1 STMN3 STON1 STON2 SULF2 SYNGR1 SYNPR SYTL2 TBC1D8 TET1 TEX36 TFAP2B TGFBR3 THBS4 TIAM1 TIAM2 TLE2 TMT1A TNRC6C TNS3 TOGARAM2 TP53I11 TPO TPPP3
TRAPPC3L TRIM2 TSPOAP1 TTYH1 TXLNB UPB1 USP17L24 USP17L25 USP17L26 USP44 USP49 VAV3 VSTM4 WDFY4 WHAMMP3 ZFHX3 ZFP14 ZNF37A ZNF37BP ZNF382 ZNF423 ZNF454 ZNF713 ZNF891 ZSWIM5

Set: Low Cag Enriches Progressive GSE157672 1
Study: GSE157672
